HEPH
Homo sapiens, CM4AI KOLF21J CRISPRi Gene Perturbation Atlas, Harmonizome

Up-regulated genes (344):
LTBP2, KLK4, TFAP2E, PCDHB11, KCNA3, TFEB, ADPRH, ANKDD1B, C2CD2L, GOLGB1, PCDHAC2, RAC2, HID1, MYH6, SYCP1, GMPR2, CDADC1, YY2, SIDT1, SHISA6, MYT1L, CACNA2D2, KCNAB1, RAB3IL1, GSTT2B,
TMEM171, DNAH14, ZBBX, CCL25, PIK3R3, CPLX2, OPRL1, STRIT1, NOLC1, BEST2, SLC12A3, NOS3, KANK3, TMEM235, MDN1, PTPRB, CYP3A5, SNX6, ZBTB20, FOXN4, SLC16A13, LY6L, POLR3G, SPAAR, BHMT,
HARBI1, UAP1L1, ZNF256, GPR35, MIP, VPS41, ATP6V0D1, NEDD4, C19orf38, MYBPC1, CREG2, MTDH, PRRT1, C4orf51, NPAP1, CACNA1F, NOD2, FAM3B, TRIM39, C10orf105, ELFN2, THRSP, OXCT2, FCHSD1, PRSS22,
CTNNBIP1, IZUMO4, ATAD3C, ADORA1, GAGE10, HEXIM1, SERTAD1, OR2AT4, CLCN2, ITLN2, LYPD3, CDH12, ZNF804A, GREB1, SHBG, CSAG1, KLK6, ZNF551, UBE2U, BPGM, ADCY10, KCTD7, ATP1A2, ARID1A, DNASE2B,
ARL14EPL, CCDC196, RPS6KA2, ZNF225, BSX, COPS4, LPGAT1, RSPH14, TRIM58, ANKAR, NOL4, VASN, PSCA, ZBTB7B, CFAP300, FAT2, GPR22, ZBED3, TNFSF13, CD5, RAMP3, ZNF189, SPAG4, REN, ABCA10,
BCL3, SGCD, ADSS1, PDE3A, MXD1, ZNF467, RSPH6A, C22orf15, SERF1B, PTPRO, SEC24A, DZANK1, ANKS4B, ZNF417, COL6A3, TRPT1, STING1, MYL3, ZNF223, PARVG, PTTG1IP, MYBL1, INSL6, SPDYE6, PPP1R14C,
PNMA5, ACTG2, WDR37, DRP2, KIF18A, EML3, SLC9B1, MYMK, HDAC9, CBY2, ATAD2, CNDP1, CYP39A1, KCNK13, OR2H2, RPRML, SH3TC2, UQCC4, SLC22A7, IL17D, OR51B2, AMACR, DCPS, B3GNT9, GYPB,
TTC21A, UPK3BL2, TEKT1, ABLIM3, CENPK, RRS1, MTA2, GPATCH4, ENO3, FAM110D, MEP1B, CD22, RPS6KA4, SEC23B, LTB4R, AMER2, CADM3, TEX30, ACVR1C, ELOC, PANK2, PCDHB14, AKAP10, LOC107986837, ZNF34,
C3, INSM1, CCDC110, OTOF, EPHA10, P2RY2, ADAM29, PCDHA11, PLAC8L1, GLT6D1, MMP10, LMNTD1, AMOTL2, MYO1G, DAGLA, FRS3, MEIOB, DHX38, SLC26A8, GABRB2, GLIPR1, FUZ, PDCD7, NAP1L5, GABRR3,
SLC6A19, NEK5, PCDHGB2, TSHR, RDH10, LEAP2, PLK2, ZFYVE9, MARCHF10, TTPA, BCL9, NOXO1, DRC12, RHCG, POU2F3, SUMO4, JAGN1, R3HCC1, ILDR2, CISH, NNMT, FAM24B, ANKRD61, NXPH3, ASCL5,
RUSF1, TBX10, NMD3, MTRES1, CPO, PRDM6, ZNF17, NIPA1, CLDN18, GFY, OR2A12, ABTB1, AURKB, PRTN3, ARHGDIG, ERVV-2, OR56A1, TRIM7, GC, CFAP54, PAQR7, GNG8, ZNF671, IMPA1, SNX32,
TOP6BL, MYH11, SAMD11, TEX35, CDCP2, EXOG, PRH2, ACAN, SERP2, HPD, MTHFD1L, C1orf146, NXNL2, ZNF517, GPR34, CA1, FLNC, ASCL3, ZNF98, SPRR2F, GPBP1, DNAJB2, DISP1, IGFL4, MT1G,
RASSF10, ACSL6, GDPGP1, BRSK1, RBM44, THSD7A, IFIT2, CCR10, IQCM, SLC5A8, ZFP14, INSL3, TCP11X2, FGF23, PATE4, ADH4, RPH3A, VCX, NYAP1, C22orf31, RSPH3, ZEB1, MUC6, LECT2, CEP170B,
TCL1A, HTR1E, KASH5, CUBN, CYP2B6, SLC16A6, TCF4, NDRG3, OR2A42, DTD2, TEX13B, LMO2, DCLK2, LCN2, DRC1, WDR75, KCNQ5, MRM3, CFAP299
